Organism: Homo sapiens
Source: Enrichr library LINCS L1000 Chem Pert
Set type: genes differentially expressed after treatment with a drug or compound
Resource: https://clue.io/

Up-regulated or higher (131):
NPY, PATJ, TAF7L, VWA7, DNAH6, LTBP4, INHBE, CEP104, ALDOB, ZNF329, DICER1, ARHGDIA, NFIB, HSPH1, RASA1, GADD45A, ALAS1, KPNB1, EPHA3, EI24, SPAG7, DTL, CHMP6, ANK1, BFSP2,
LMO4, CPOX, ARHGAP19, ATP6V0E1, FAM234B, GDF10, ACAA2, GSC2, PLPBP, QKI, NEU2, LAP3, NOTCH1, ADH5, MELK, CPNE6, CLEC16A, CA5BP1, CARD10, CALCRL, ZNF586, AHCYL2, BCL7C, LSM14A, PIGF,
ETV2, NPM1, KCNMA1, DYNC1LI1, AASS, KRT84, ITFG2, EPS15, GOLGA1, MAP3K4, SLCO5A1, DYRK1B, TMEM223, PRCP, MARS1, PTPRC, DHRS12, EDEM2, GALR2, ARHGAP22, PNP, CACNA1D, GPD2, BZW1, HTR3A,
CLEC4A, DDX52, PTK2B, KIF3B, AKR1C2, AMPH, ARSD, APLNR, GSTA3, ATP2B1, PTPN21, NR0B2, TP53BP1, PPP1R15A, PRPH, CD4, EPCAM, APOE, ACAD8, TCP11L1, LEPR, FGFR4, ZNF365, ASCC3, ABR,
DTNA, COX7B, EDEM3, CCT6A, CCNA2, SYTL2, PAGR1, TBC1D1, WASHC3, NR0B1, LAMA3, MFF, CCKAR, GNAI3, HAVCR1, KATNA1, COL1A1, FSHB, AKR1C3, TLR5, ARHGAP12, CDKN2A, APIP, KERA, BEST2,
AURKA, WWC2, FOXC2, CACNB2, PRSS53, DST

Down-regulated or lower (184):
ATG12, ARID5B, ZC2HC1C, BLCAP, ITCH, ADD3, BRD3, DOK2, APOC4, CYB5B, AFF1, TPD52L2, CRIPT, BABAM2, COPE, SMNDC1, CES2, PCLAF, CSTF1, EIF3G, BLK, SLC25A46, NUP210, RACK1, TOP2A,
CCT5, CETN3, ALDH4A1, ALDH6A1, MYL9, NR2F6, CSPG5, BCAT1, SGF29, AGPAT5, INTS3, ABI2, MTFR1, MOG, CR2, ILRUN, PRKACA, AKAP9, C9, BAZ2A, DNAH9, FPGT, LINC01558, CENPS, SRC,
ESS2, FEZ2, CCNH, CCNT2, ASGR2, COX5B, RIDA, QTMAN, BIN1, DENND3, RFX5, TUBB6, CLCA1, AKT1, ME2, GATA3, KCNJ14, C19orf53, GH1, ICA1, P2RY13, SCAND1, CDKN1A, CAPN2, CASP6,
CAMK2G, FBLN2, BRCA2, PLCB3, SNCA, CDKN2D, SPTAN1, CLU, ADGRB1, GAR1, OXCT1, ACOT7, SHB, EAF2, NIBAN1, AASDHPPT, HILPDA, AGTR2, ETS2, CROCC, CAPNS1, ATP4B, ASIC3, PAFAH1B1, DCAF7,
CLSPN, CD6, EED, FBN1, DCAKD, G6PC2, DLK2, ASGR1, B3GALT1, EEF1D, ATP2C1, CPNE1, CBX8, CD24, CYP1A1, PIGB, LYRM1, NR2C2, BTC, EFCAB14, TRIB1, NUP133, CAPRIN1, KCNJ13, EFHD1,
MNAT1, LINC01565, RAB27A, FGFR2, CASP3, PIGK, KARS1, ATP2A3, IHH, ADGRE5, FERMT2, GLOD4, ATP6V0C, AURKA, MYBL2, TRPV6, CDHR5, CDV3, CTNND1, RPL39L, EHBP1, BLOC1S1, CDC23, CAPN6, FBN2,
SATB1, GABPA, CLIC3, CCDC88A, CNOT6, CADM4, GPR161, CSNK1G1, EIF1, YJU2, CACNG2, RBM48, ADRB2, CD84, RRP12, BAHD1, HNRNPH2, FAM163A, ALDH3B1, DMAC2L, STC1, HLA-DMA, HR44, TIMM17B, CEP43,
LINC00652, GPRC5B, ALPK1, AMH, CISD1, ACSL5, DOT1L, ACSBG1, TRAPPC6A

Set: CPC014 VCAP 24H-geldanamycin-10.0
